Organism: Homo sapiens
Source: Harmonizome dataset LINCS L1000 CMAP Signatures of Differentially Expressed Genes for Small Molecules
Set type: small molecule perturbation
Association: gene-small molecule associations by differential expression of gene following small molecule perturbation
Measurement: gene expression by L1000 assay

Increased expression (31):
1060P11.3 KDM3A SPP1 NOTCH3 H2BC12 LTBP1 TMEM45A NPR3 REEP1 RGS1 H2BC12L RGS2 TLE1 TCF4 TSC22D3 S100A7 ID3 SLC1A4 LONP2 HOPX ALDH3A1 MMP12 RASGRP3 ABCG2 HSPB8
HDAC6 FGFR3 HPGD AKR1B10 CXCL5 RDX

Decreased expression (54):
EGR2, MAFF, PLAT, MT1H, EGR3, DDX21, MAP2K3, DUSP4, EMP1, ZFP36L1, IER2, ETV1, SERPINA3, IER3, SOX9, MT1E, GDF15, F3, JCHAIN, DUSP6, SPRY2, STX1A, NT5E, MT1G, ANPEP,
CAMK2N1, RNASE4, CD55, PHLDA1, PHLDA2, AZGP1, LGALS3, STEAP1, PDGFA, CEMIP, PLAC8, MT1HL1, HNMT, HBEGF, TF, MYC, STK39, MLPH, HES1, MT1F, CSNK1E, FOSL1, G0S2, SATB1, HMGA2,
CLDN4, DUSP5, COLEC12, EGR1

Gene list: BRD-K05104363_PD-184352_MCF10A_3_h_0.04_um
